# Aprepitant_NCI-H2347

Organism: Homo sapiens
Source: Harmonizome dataset Tahoe Therapeutics Tahoe 100M Perturbation Atlas
Set type: drug perturbation
Association: gene-drug perturbation associations by differential expression of gene following drug perturbation
Measurement: gene expression by RNA-seq

Aprepitant perturbation in NCI-H2347 cell line (Tahoe Therapeutics)

Increased expression (100):
- NDRG1 (N-myc downstream regulated 1)
- PABPC1 (poly(A) binding protein cytoplasmic 1)
- FN1 (fibronectin 1)
- HSP90AB1 (heat shock protein 90 alpha family class B member 1)
- MYH9 (myosin heavy chain 9)
- CALR (calreticulin)
- HNRNPA2B1 (heterogeneous nuclear ribonucleoprotein A2/B1)
- HNRNPA1 (heterogeneous nuclear ribonucleoprotein A1)
- APLP2 (amyloid beta precursor like protein 2)
- ADAM9 (ADAM metallopeptidase domain 9)
- ERO1A (endoplasmic reticulum oxidoreductase 1 alpha)
- UBA6 (ubiquitin like modifier activating enzyme 6)
- VEGFA (vascular endothelial growth factor A)
- ARRDC3 (arrestin domain containing 3)
- EEF1A1 (eukaryotic translation elongation factor 1 alpha 1)
- RBPJ (recombination signal binding protein for immunoglobulin kappa J region)
- FNDC3B (fibronectin type III domain containing 3B)
- TPM3 (tropomyosin 3)
- YTHDC1 (YTH N6-methyladenosine RNA binding protein C1)
- HSPA8 (heat shock protein family A (Hsp70) member 8)
- MYO6 (myosin VI)
- SCD (stearoyl-CoA desaturase)
- WAC (WW domain containing adaptor with coiled-coil)
- PLEC (plectin)
- GRB10 (growth factor receptor bound protein 10)
- PARD3 (par-3 family cell polarity regulator)
- DHX15 (DEAH-box helicase 15)
- MSN (moesin)
- HNRNPH1 (heterogeneous nuclear ribonucleoprotein H1)
- KRT18 (keratin 18)
- HUWE1 (HECT, UBA and WWE domain containing E3 ubiquitin protein ligase 1)
- P4HA1 (prolyl 4-hydroxylase subunit alpha 1)
- FAM13A (family with sequence similarity 13 member A)
- PPP1R15A (protein phosphatase 1 regulatory subunit 15A)
- CANX (calnexin)
- KDM6A (lysine demethylase 6A)
- EEF2 (eukaryotic translation elongation factor 2)
- FXR1 (FMR1 autosomal homolog 1)
- MXD1 (MAX dimerization protein 1)
- RCOR1 (REST corepressor 1)
- NUP58 (nucleoporin 58)
- SEC23A (SEC23 homolog A, COPII component)
- ANXA1 (annexin A1)
- HNRNPA3 (heterogeneous nuclear ribonucleoprotein A3)
- ELF3 (E74 like ETS transcription factor 3)
- PCBP2 (poly(rC) binding protein 2)
- SLMAP (sarcolemma associated protein)
- LRRFIP2 (LRR binding FLII interacting protein 2)
- MARCHF6 (membrane associated ring-CH-type finger 6)
- SCAF4 (SR-related CTD associated factor 4)
- DSPP (dentin sialophosphoprotein)
- SUPT5H (SPT5 homolog, DSIF elongation factor subunit)
- ITGB1 (integrin subunit beta 1)
- RSRC2 (arginine and serine rich coiled-coil 2)
- HIF1A (hypoxia inducible factor 1 subunit alpha)
- RAB1A (RAB1A, member RAS oncogene family)
- PTMA (prothymosin alpha)
- TJP2 (tight junction protein 2)
- NFKBIA (NFKB inhibitor alpha)
- DNAJC5 (DnaJ heat shock protein family (Hsp40) member C5)
- HNRNPK (heterogeneous nuclear ribonucleoprotein K)
- TSC22D2 (TSC22 domain family member 2)
- CNBP (CCHC-type zinc finger nucleic acid binding protein)
- B4GALT5 (beta-1,4-galactosyltransferase 5)
- MSMO1 (methylsterol monooxygenase 1)
- NAP1L4 (nucleosome assembly protein 1 like 4)
- MACF1 (microtubule actin crosslinking factor 1)
- ATP13A3 (ATPase 13A3)
- TRA2B (transformer 2 beta homolog)
- RTN4 (reticulon 4)
- EEF1G (eukaryotic translation elongation factor 1 gamma)
- CDC73 (cell division cycle 73)
- SFPQ (splicing factor proline and glutamine rich)
- MAP4K4 (mitogen-activated protein kinase kinase kinase kinase 4)
- SOD2 (superoxide dismutase 2)
- SEMA3B (semaphorin 3B)
- CTNNB1 (catenin beta 1)
- YWHAG (tyrosine 3-monooxygenase/tryptophan 5-monooxygenase activation protein gamma)
- RYBP (RING1 and YY1 binding protein)
- CNOT6L (CCR4-NOT transcription complex subunit 6 like)
- YWHAZ (tyrosine 3-monooxygenase/tryptophan 5-monooxygenase activation protein zeta)
- RASA2 (RAS p21 protein activator 2)
- HNRNPH3 (heterogeneous nuclear ribonucleoprotein H3)
- ITCH (itchy E3 ubiquitin protein ligase)
- PAPOLA (poly(A) polymerase alpha)
- RYK (receptor like tyrosine kinase)
- HDGF (heparin binding growth factor)
- MKRN1 (makorin ring finger protein 1)
- PTK2 (protein tyrosine kinase 2)
- IRF6 (interferon regulatory factor 6)
- KDM3A (lysine demethylase 3A)
- RBM3 (RNA binding motif protein 3)
- PPARD (peroxisome proliferator activated receptor delta)
- SPAG9 (sperm associated antigen 9)
- TNIP1 (TNFAIP3 interacting protein 1)
- TFPI2 (tissue factor pathway inhibitor 2)
- HNRNPM (heterogeneous nuclear ribonucleoprotein M)
- EIF4B (eukaryotic translation initiation factor 4B)
- FLNB (filamin B)
- CNN3 (calponin 3)

Decreased expression (100):
- GAPDH (glyceraldehyde-3-phosphate dehydrogenase)
- ACTG1 (actin gamma 1)
- HSPA5 (heat shock protein family A (Hsp70) member 5)
- TMSB10 (thymosin beta 10)
- SAMD4A (sterile alpha motif domain containing 4A)
- LMO7 (LIM domain 7)
- EFNA5 (ephrin A5)
- ALCAM (activated leukocyte cell adhesion molecule)
- IGFBP3 (insulin like growth factor binding protein 3)
- S100A10 (S100 calcium binding protein A10)
- FTL (ferritin light chain)
- S100A6 (S100 calcium binding protein A6)
- RPLP1 (ribosomal protein lateral stalk subunit P1)
- ITGA2 (integrin subunit alpha 2)
- SLC38A1 (solute carrier family 38 member 1)
- PARP14 (poly(ADP-ribose) polymerase family member 14)
- CD55 (CD55 molecule (Cromer blood group))
- LOC112694756 (uncharaterized LOC112694756)
- ZSWIM6 (zinc finger SWIM-type containing 6)
- RPL34 (ribosomal protein L34)
- EXT1 (exostosin glycosyltransferase 1)
- ERRFI1 (ERBB receptor feedback inhibitor 1)
- ARF1 (ARF GTPase 1)
- LIMCH1 (LIM and calponin homology domains 1)
- DCBLD2 (discoidin, CUB and LCCL domain containing 2)
- GBE1 (1,4-alpha-glucan branching enzyme 1)
- CALM1 (calmodulin 1)
- RUNX1 (RUNX family transcription factor 1)
- RPL32 (ribosomal protein L32)
- EGFR (epidermal growth factor receptor)
- RPL23 (ribosomal protein L23)
- ZBTB20 (zinc finger and BTB domain containing 20)
- ATP1B1 (ATPase Na+/K+ transporting subunit beta 1)
- CD2AP (CD2 associated protein)
- RPL30 (ribosomal protein L30)
- CCND1 (cyclin D1)
- SP100 (SP100 nuclear body protein)
- RPL35A (ribosomal protein L35a)
- HSP90B1 (heat shock protein 90 beta family member 1)
- ABL2 (ABL proto-oncogene 2, non-receptor tyrosine kinase)
- RACK1 (receptor for activated C kinase 1)
- IFI16 (interferon gamma inducible protein 16)
- CEP350 (centrosomal protein 350)
- SQSTM1 (sequestosome 1)
- RPS23 (ribosomal protein S23)
- INPP4B (inositol polyphosphate-4-phosphatase type II B)
- ATXN1 (ataxin 1)
- TEAD1 (TEA domain transcription factor 1)
- PLSCR1 (phospholipid scramblase 1)
- MBNL1 (muscleblind like splicing regulator 1)
- RASAL2 (RAS protein activator like 2)
- FBXL2 (F-box and leucine rich repeat protein 2)
- NPC2 (NPC intracellular cholesterol transporter 2)
- ARL6IP1 (ARL6 interacting reticulophagy regulator 1)
- OSMR (oncostatin M receptor)
- ARHGAP5 (Rho GTPase activating protein 5)
- NF1 (neurofibromin 1)
- MYO1E (myosin IE)
- IFI27 (interferon alpha inducible protein 27)
- FRMD5 (FERM domain containing 5)
- ARIH1 (ariadne RBR E3 ubiquitin protein ligase 1)
- MAP4 (microtubule associated protein 4)
- RNF213 (ring finger protein 213)
- IFITM3 (interferon induced transmembrane protein 3)
- RPS5 (ribosomal protein S5)
- RPL37A (ribosomal protein L37a)
- MYOF (myoferlin)
- RPS16 (ribosomal protein S16)
- UBC (ubiquitin C)
- EGR1 (early growth response 1)
- STAT1 (signal transducer and activator of transcription 1)
- IFI6 (interferon alpha inducible protein 6)
- TNFRSF10D (TNF receptor superfamily member 10d)
- TNFRSF21 (TNF receptor superfamily member 21)
- CSTB (cystatin B)
- RHOA (ras homolog family member A)
- BDP1 (BDP1 general transcription factor IIIB subunit)
- MCTP2 (multiple C2 and transmembrane domain containing 2)
- RPS25 (ribosomal protein S25)
- CDK13 (cyclin dependent kinase 13)
- GOLGB1 (golgin B1)
- ETV6 (ETS variant transcription factor 6)
- NIPBL (NIPBL cohesin loading factor)
- LOXL2 (lysyl oxidase like 2)
- GNAS (GNAS complex locus)
- PATJ (PATJ crumbs cell polarity complex component)
- SGMS2 (sphingomyelin synthase 2)
- MX2 (MX dynamin like GTPase 2)
- LPP (LIM domain containing preferred translocation partner in lipoma)
- TBCA (tubulin folding cofactor A)
- BLZF1 (basic leucine zipper nuclear factor 1)
- MAML2 (mastermind like transcriptional coactivator 2)
- RPL37 (ribosomal protein L37)
- RPS3 (ribosomal protein S3)
- PPP2R3A (protein phosphatase 2 regulatory subunit B''alpha)
- TOP1 (DNA topoisomerase I)
- RPLP2 (ribosomal protein lateral stalk subunit P2)
- DYNC1H1 (dynein cytoplasmic 1 heavy chain 1)
- FNIP1 (folliculin interacting protein 1)
- RPS27A (ribosomal protein S27a)
